Organism: Homo sapiens
Source: Enrichr library LINCS L1000 Chem Pert
Set type: genes differentially expressed after treatment with a drug or compound
Resource: https://clue.io/

Up-regulated or higher (94):
ADH5, ADSL, ALDH3B1, AMDHD2, ANO1, ANO2, AOX1, APOOL, AQP1, ARHGAP33, ARHGAP35, ARIH1, ASAH1, ATP11A, ATP2B1, ATP2C1, AURKA, BRAP, BTF3P11, CA4, CALU, CAP2, CARMIL1, CCDC25, CCDC30,
CCKBR, CD58, CDC40, CLCNKB, CLDN7, CLEC4M, COQ8A, CUL4B, CYP1A2, CYP51A1, CYSLTR2, DERA, DKK3, DLEC1, DTNA, EIF1AX, EIF2B3, EN1, EPOR, FAM149B1, HAVCR1, HDAC6, HSD17B11, HTR5A, IQSEC3,
IRS4, ITPKA, JPT2, KAT7, KCNJ12, KDM6A, KHDRBS3, KIF5C, KLF3-AS1, KRT31, MTCL1, NABP1, NFX1, NOX4, NPAS1, NPEPL1, NPR2, NPRL3, NR0B1, NR0B2, NSG2, PAGR1, PKLR, PNLIPRP2, PRY,
PSORS1C2, PTMA, RARB, REEP4, RPA1, RREB1, SLC14A2, SMYD3, TDRD3, TERF2IP, UBQLN2, WASHC3, XPO7, ZBTB35, ZNF783, ZNF79, ZNF821, ZNHIT2, ZNHIT6

Down-regulated or lower (59):
ADA, ADAR, AGPAT1, AIMP2, ANAPC5, ANK1, ANKRD12, ASGR2, ATF4, ATF7IP, ATP5MG, ATXN7L1, BCL6, BHMT2, BMP8B, BUB1, CASKIN2, CCDC22, CD63, CD81, CEP97, CLN3, COL11A2, CORO1A, CPNE6,
CRB1, CS, CYP39A1, DAZAP1, DNAJC12, DOCK6, DRAM1, EDA, EGFR, ELOC, EP300, ERLIN2, FAM135A, FN1, GADD45A, GCAT, GNPDA1, HSPH1, HTRA1, IGHM, ITIH4, KATNA1, L1CAM, MELK, NGRN,
NPHP4, NRIP1, NTRK2, OXCT1, PPIG, RAB11FIP2, RECK, SKP1, STX4

Gene set: CPC006 NCIH2073 6H-ym-155-0.31
